CPC007 A375 6H-ncgc00183696-01-10.0
Homo sapiens, Enrichr library LINCS L1000 Chem Pert

Set type: genes differentially expressed after treatment with a drug or compound
Resource: https://clue.io/

Up-regulated or higher (83):
AASS ABCD3 ABHD2 ADH5 AKR1B1 AKT1 ANO10 ANXA4 AP2S1 APBA1 APC APC2 APOE ARHGAP35 ARHGEF3 ASIC2 ATP6V1F AURKA BIRC2 BRAP BTNL2 C11orf71 C5 CACNA1G CAPN10
CASC3 CASP1 CCR9 CD300A CD40 CD44 CDKN2D CENPS CEP72 CEP76 CETN1 CLDN7 CNOT4 COLGALT2 CRELD2 CTNNA1 DCAF11 DMD DMP1 ERG EZH2 FLJ42627 GHR GTF2H3 HLF
HLTF HOMER2 HSD17B11 IGFBP1 IL6ST JPT2 KAT6B KIF5C LARP1 MNAT1 MOCS2 NKAPD1 NOSIP NPDC1 PPIL2 PPM1G PPP1CA PPP1R26 PRCP RAP1GAP REG1CP RETREG2 SGF29 SMYD3 STK25
TBC1D1 TLCD3A UBE2C UTP14A ZNF148 ZNF821 ZNF839 ZPBP

Down-regulated or lower (38):
- AMDHD2 (amidohydrolase domain containing 2)
- ARHGEF18 (Rho/Rac guanine nucleotide exchange factor 18)
- ATP6V1C1 (ATPase H+ transporting V1 subunit C1)
- BIRC3 (baculoviral IAP repeat containing 3)
- BIRC5 (baculoviral IAP repeat containing 5)
- CCDC25 (coiled-coil domain containing 25)
- CCNC (cyclin C)
- CDC42 (cell division cycle 42)
- CHD5 (chromodomain helicase DNA binding protein 5)
- CHML (CHM like Rab escort protein)
- CMAS (cytidine monophosphate N-acetylneuraminic acid synthetase)
- COPS7B (COP9 signalosome subunit 7B)
- COPS8 (COP9 signalosome subunit 8)
- CROCCP3 (CROCC pseudogene 3)
- DUSP3 (dual specificity phosphatase 3)
- EGFR (epidermal growth factor receptor)
- FEZ2 (fasciculation and elongation protein zeta 2)
- FTSJ1 (FtsJ RNA 2'-O-methyltransferase 1)
- GPATCH3 (G-patch domain containing 3)
- GRIN1 (glutamate ionotropic receptor NMDA type subunit 1)
- HROB (homologous recombination factor with OB-fold)
- KCNAB1 (potassium voltage-gated channel subfamily A regulatory beta subunit 1)
- KLHL9 (kelch like family member 9)
- KRIT1 (KRIT1 ankyrin repeat containing)
- LAPTM4A (lysosomal protein transmembrane 4 alpha)
- LSR (lipolysis stimulated lipoprotein receptor)
- MELK (maternal embryonic leucine zipper kinase)
- MPP3 (MAGUK p55 scaffold protein 3)
- NFKBIA (NFKB inhibitor alpha)
- NR3C1 (nuclear receptor subfamily 3 group C member 1)
- NR4A2 (nuclear receptor subfamily 4 group A member 2)
- OXCT1 (3-oxoacid CoA-transferase 1)
- PGRMC1 (progesterone receptor membrane component 1)
- PRKCI (protein kinase C iota)
- PTPRJ (protein tyrosine phosphatase receptor type J)
- RELB (RELB proto-oncogene, NF-kB subunit)
- RPN1 (ribophorin I)
- ULK2 (unc-51 like autophagy activating kinase 2)
